LAMB2
Homo sapiens, Harmonizome dataset LINCS L1000 CMAP CRISPR Knockout Consensus Signatures

laminin, beta 2 (laminin S). Laminins, a family of extracellular matrix glycoproteins, are the major noncollagenous constituent of basement membranes. They have been implicated in a wide variety of biological processes including cell adhesion, differentiation, migration, signaling, neurite outgrowth and metastasis. Laminins, composed of 3 non identical chains: laminin alpha, beta and gamma (formerly A, B1, and B2, respectively), form a cruciform structure consisting of 3 short arms, each formed by a different chain, and a long arm composed of all 3 chains. Each laminin chain is a multidomain protein encoded by a distinct gene. Several isoforms of each chain have been described. Different alpha, beta and gamma chain isomers combine to give rise to different heterotrimeric laminin isoforms which are designated by Arabic numerals in the order of their discovery, i.e. alpha1beta1gamma1 heterotrimer is laminin 1. The biological functions of the different chains and trimer molecules are largely unknown, but some of the chains have been shown to differ with respect to their tissue distribution, presumably reflecting diverse functions in vivo. This gene encodes the beta chain isoform laminin, beta 2. The beta 2 chain contains the 7 structural domains typical of beta chains of laminin, including the short alpha region. However, unlike beta 1 chain, beta 2 has a more restricted tissue distribution. It is enriched in the basement membrane of muscles at the neuromuscular junctions, kidney glomerulus and vascular smooth muscle. Transgenic mice in which the beta 2 chain gene was inactivated by homologous recombination, showed defects in the maturation of neuromuscular junctions and impairment of glomerular filtration. Alternative splicing involving a non consensus 5' splice site (gc) in the 5' UTR of this gene has been reported. It was suggested that inefficient splicing of this first intron, which does not change the protein sequence, results in a greater abundance of the unspliced form of the transcript than the spliced form. The full-length nature of the spliced transcript is not known. [provided by RefSeq, Aug 2011] (NCBI Entrez Gene Database, 3913)

Link: https://ncbi.nlm.nih.gov/gene/3913
Set type: gene perturbation
Association: gene-gene associations by differential expression of gene A following perturbation of gene B
Measurement: gene expression by L1000 assay

Increased expression (250):
CHAC1, ANXA1, RGCC, ANXA3, COL3A1, ZFPM2, SLPI, DCN, MICAL2, CLEC2B, SOCS2, ACTA2, MYOF, POSTN, CLU, NFATC3, GATA6, BAMBI, CEMIP, CEACAM6, COG7, CITED2, LUM, ASPN, CD55,
AMOTL2, CFB, BTF3P11, RBM47, CMAHP, NEDD9, EXT1, HACD3, SCN3A, LY96, ELOVL4, NMU, DEPP1, FOLR1, NNMT, ALOX5AP, SLC2A5, HTR2B, NIBAN1, ASNS, OXTR, ZFP36, HLA-DQA1, RCAN1, ZNF281,
CRYAB, EPCAM, TAGLN, RBMS1, TM4SF1, TNFRSF12A, FAS, CTSG, ATF3, COL1A2, IRS2, INPP4B, EEF1E1, RND3, C1orf54, PMAIP1, PRSS8, SPATS2L, SGMS1, PFDN4, BMP2, HACD1, AOC1, SGK1, ECM2,
PERP, SERPINB8, ACOT7, ADAMTS5, PODXL, ZKSCAN1, TMEM135, TSPAN7, SULT1A1, KLF6, MREG, SLC6A14, H2BC5, STK39, HNMT, EMP1, PPA1, PPIC, CD93, CAV2, FZD7, TMEM185B, RRS1, FAR2, MTX2,
C1S, DEFB1, ERBB4, NFE2, LSM5, CRK, VNN1, PRKAR2B, FGFR1, GSE1, SLC1A1, CHN1, SLC1A3, ITGAM, H2AC25, S100A9, PIEZO1, LIF, SCARB2, RAB5IF, IFI27, TMEM14A, NDFIP1, ITGB1BP1, GGH,
SCNN1A, NCK1, MFAP5, SELE, SCGB1D2, LYRM4, FZD5, TNFSF10, HOXB6, CP, LST1, WASHC4, KCNK5, CCN3, PPP2CB, STX3, S100A10, ZBTB35, PSMD10, SLC38A2, TIMM9, ARG1, FILIP1L, ACOT13, AZGP1,
FDX1, LGALS2, GUCY2C, VLDLR, ADH1B, COX7B, TUBA4A, MSRB1, KCNJ8, PECR, RXYLT1, SPINK2, B4GALT5, PAPSS2, CCN2, C7, MSLN, LAMTOR3, LRRFIP1, DUSP6, ACYP2, ITGAE, ADPRM, PKP2, RNASE3,
MAGEA12, SYNGR3, RAB1A, NEK7, PTS, LYRM2, CD99, NIP7, PKP4, HOPX, CYBRD1, CD52, MAPK1, PNO1, TLR4, H2AC8, MAGEA3, CDA, KIF5C, ABLIM1, SORT1, PCLAF, THBS2, LEPROT, PIGP,
CYP26B1, CD14, WDR7, RASGRP1, GALNT3, SPARCL1, MOSPD1, ACTN1, HDAC9, ZIC1, OPTN, PHACTR2, PTGIS, RUFY3, OSBPL2, PROM1, KLK11, EGR2, COL5A2, BIK, MGAM, RAB33A, STK38, ZNF271P, HSPE1,
AKAP9, TMEM126B, PCK1, NEU1, ARHGEF3, NARS2, IFRD1, TYMS, MRPL33, SKIC8, CFAP20, NUPR1, CD2AP, FBLN5, CLC, FSD1, PUS7, MECOM, MAP7, COL6A3, CD177, WAC, SFRP4, VCL, MRPS33

Decreased expression (249):
SFRP1, TGFBI, TMT1A, PRDX2, GPX2, MDK, ADIRF, TFF1, CDCA4, PLIN2, AKR1B10, IGFBP4, CA12, ZDHHC6, THAP11, EIF5A, TBX3, RFC5, ALCAM, CRABP1, POU2AF1, PFKL, GATA3, RPS4Y1, TFPI,
PTCH1, PUF60, GATA2, TCN1, SELENOP, WDR6, DHRS2, SPRR3, SORD, SDC1, MX1, SERPINE2, KRT7, HEATR1, CCDC92, COL9A3, SLC6A8, CTSK, MARCKSL1, REG3A, NTS, IL7R, HNRNPH1, MAGED1, IKBKE,
NID2, BLNK, ARHGEF40, SELENBP1, CD40, KRT13, VRK2, CXCL6, PRF1, AKT1, CES1, CXCL14, SNCA, FGFR3, ITM2C, TMEM158, NETO2, PPARG, AKR1B1, AXL, IER3, EEF1A2, GPR137B, TSPAN13, CXCL8,
ERBB2, HEY1, MDFIC, KLF2, OLFM4, ALDH4A1, CALR, ISLR, KRT8, HACL2, UGDH, ALDH7A1, IRF2, CD79A, GPC3, KANK2, PIN1, TGFBR3, BUB3, YWHAE, CASP7, ALOX5, PIK3R1, OLFM1, HOXC10,
LDOC1, EMP2, CDH1, VAMP1, PNISR, PLAU, FBP1, BMI1, PLAGL1, TEX10, PRPF4, ARF6, PGF, PAX5, IDH2, HBB, GATM, FAM171A1, REG1A, VCAM1, CXCL1, SMTN, GSDME, DCAF11, PLEK2,
DEFA5, PABPC4, COL7A1, TNFAIP3, PFN2, JCHAIN, DUOX2, GDF15, MMD, TFF3, ALDH3A1, EMP3, HCLS1, SEMA4C, RAB8A, CBX7, TCTN2, FTO, COL4A2, AREG, CXCR4, BRD3, EPN2, KIF15, TBC1D9B,
CHERP, CTNNB1, BIN1, ZFP36L1, PRKCSH, MT1E, FLNB, EREG, NDN, EEF1D, OPHN1, ZNF589, WDTC1, SEMA3F, PCDH9, IGFBP2, UPK1A, APOBEC3G, TSPYL1, CIRBP, LYZ, PTGS2, POR, SPON2, RNF167,
LAMB1, DLGAP5, ITPKB, ENGASE, TNC, CDCP1, HNRNPL, UGT2B28, HYOU1, REPS2, FADS1, EMID1, TMEM243, PDLIM4, ABHD14A, GPD1L, LRP4, ADGRL2, COL6A2, RNF144A, VOPP1, TPSAB1, KMO, PGAP3, RXRA,
RAB15, BTG2, FUT8, SCARB1, RRBP1, PLK1, CDKN1B, GRIA2, CCL20, PDCD4, STEAP1, IL10RA, SARAF, CDC42EP4, PDIA4, LSS, MX2, DEFA6, COLEC12, NBL1, LSR, EPHX1, COL4A6, FANCL, C2CD2,
AP2M1, STX1A, CEP170, L1TD1, CENPE, H1-10, GLDC, PKIG, NYNRIN, MLPH, LIG1, CKAP2, GRINA, SUV39H1, LAMP5, SUMO3, ADGRG6, MKNK2, SPCS3, CXCL3, BNIP3, TBC1D5, LOXL2, PTPRN2
